Organism: Homo sapiens
Source: Harmonizome dataset LINCS L1000 CMAP Chemical Perturbation Consensus Signatures
Set type: small molecule perturbation
Association: gene-small molecule associations by differential expression of gene following small molecule perturbation
Measurement: gene expression by L1000 assay

Increased expression (3):
- E2F2 (E2F transcription factor 2)
- STAP2 (signal transducing adaptor family member 2)
- RPS4Y1 (ribosomal protein S4 Y-linked 1)

Decreased expression (4):
TUBB6, USP7, CDC25B, MAP7

Set: BRD-K53930447
